Organism: Homo sapiens
Source: Harmonizome dataset LINCS L1000 CMAP Chemical Perturbation Consensus Signatures
Set type: small molecule perturbation
Association: gene-small molecule associations by differential expression of gene following small molecule perturbation
Measurement: gene expression by L1000 assay

Increased expression (175):
YLPM1, RAB3GAP1, PGRMC2, TUG1, MSL1, PRRC2C, ZNF667, HNRNPA2B1, EXT1, ARIH1, ATG3, TPR, RGP1, KLF10, ST3GAL1, KLF11, CDH2, APP, ZXDC, PRKAR1A, LRP1, YY1AP1, PRKD1, SFPQ, ZNF768,
FUS, SYNE2, ATP9B, CKAP4, ARID5B, TGOLN2, UBN1, SF3A1, HNRNPU, NBR1, SLC12A9, DYRK1A, CDC42BPB, GANAB, HNRNPH1, SDC3, EIF4H, GARS1, NMT1, INHBE, SREBF2, VEZF1, ENAH, COL9A1, MTMR3,
EP300, IBTK, CBX1, GOLGB1, MFGE8, SECISBP2L, HNRNPR, TTI1, STAG1, PTBP1, NDFIP1, TWF2, TACC3, GPRC5B, SLTM, RALBP1, HNRNPM, TADA2A, CD4, C6orf62, TPP1, WASF2, SRSF5, CCL23, PTPRZ1,
RORB, COL9A2, HIVEP1, CTDNEP1, FNBP1L, CLIP2, DPYSL2, ERP29, NES, PLXNB2, CDV3, TRIB1, PSAP, TAB2, ZNF146, PFKFB3, OTUD4, U2AF1, PER2, UPK3B, EML2, KDR, PODXL, GBF1, EIF4G2,
ITGA7, LIN28A, PDIA3, ZNF268, SLC6A9, QTRT2, NPPB, MRTFA, CCNI, GOLPH3, SOX13, RNF24, OBSL1, MAP1S, LAMP1, MNT, NUP50, PIM1, SEZ6L2, CREBBP, BCL2L13, MROH7, PACSIN2, TNN, BCLAF1,
NCOR2, PKM, B4GALT4, PIWIL2, LARP6, AKAP8L, ZC3H11A, DHX9, CHSY1, EWSR1, SLC20A1, SRRM2, NARS1, MAGEA1, LMNA, RETREG3, WDR82, MID1IP1, ODF1, GABRB3, IER2, POU5F1P3, BCOR, TCF12, SON,
FKRP, MSN, MEX3C, VAPA, HLX, LAPTM4A, GOSR1, GRB14, GAA, RAB7A, CD200, AZF1, TMEM39A, CBS, MMP2, SUN2, BRD1, NAB1, CLASRP, SMARCC1, NCOR1, ARHGAP45, FLNA, COL5A3, SEC24D

Decreased expression (223):
CD48 P2RX5 GPR65 TIMM10 IFI44L ST6GALNAC2 NDUFA7 C19orf53 BCS1L IFIT5 ANAPC15 MRPL22 MED18 CRYL1 CYBA SCNM1 CCNT1 HSPA14 MRPL57 NDUFB7 IGBP1 HPGDS MGAT4A CKS2 CEACAM6
GATA2 TDRD3 PTPRCAP DEF8 CD74 ADAMDEC1 PDSS1 CIAO2B CEACAM5 SMIM8 GTF3A SNRPD2 LDAF1 PSMB3 LY86 IFT88 HACD3 IFI44 SMU1 ATP5MC1 MCTP2 RETREG1 NT5C3A RPS14P3 RTP4
YAF2 LYN SNRPF ASMTL GID8 CDX2 DHRS7B APIP NDUFB1 ATG12 IFIT1 PRIM2 ATP2B3 EPHA4 OAS2 PSME1 MRPL48 CYP2J2 KIR3DL3 ARHGAP15 SS18L2 PLN CD72 PSMB9 RPL35
RAB20 CYP27A1 BANK1 MIPEP LILRB4 USPL1 LAIR2 CYB5R4 GPX3 PSMA7 GADD45GIP1 CENPX APOC2 NHP2 RFC3 PLGRKT NDUFA3 ZNF536 POLR2F POLR1D RABEPK GM2A SLIRP RSAD2 JAM3
FLAD1 CD79B MS4A1 UCHL3 HERC6 LPAR3 NDUFA8 CXCR6 HLA-DRA RHOH MRPL34 CZIB SLC19A4P CST7 GEMIN6 ATOX1 LINC00623 COX6B1 PIN4 COX5B HLA-DMB CD244 NDUFB8 LIN7B TRIM48
XPO4 ENTPD1 HDC RAB38 PRDX2 KLF5 RSRC1 CUL2 TFB1M RNF115 SLC35D1 CACNA2D2 ENDOD1 TCL1A FMO5 PIGP NDUFAF4 CUTC RPA2 HLA-DRB1 CD1C IKZF2 MRPS15 RPL26L1 TMEM126B
ISG15 CIAO1 ISG20 ACP6 STOML2 KIT NDUFB3 DDX60 MRPS22 VPS11 TSPAN6 HTR1E MDM4 IFIH1 BDH1 GHITM PAFAH1B2 MRPS18A APOBEC3G CTSS CAMLG SUGCT SNRNP25 CORO1A FABP5
TMLHE RLIG1 EIF2B3 SYTL2 MTRF1 ACAT2 COA3 NQO1 LINC00339 NDUFA1 LYRM4 TRMT112 IFI27 TSLIG2 GLE1 NDC1 OAS1 RWDD1 RPL36 SPRR1B ARL6IP5 CDH3 ITGAE PLD1 TRAPPC2L
CAPN9 TZMP1 IFT52 CHP1 POP7 HMGB1 SAT1 JAKMIP2 MRPL40 RPL29 APOC1 ALK ATF7 POLE3 BCL11A OR7C2 BNIP1 RIGI MED28 CCRL2 RUVBL2 MREG DLGAP5

Set: BRD-K45056520
